Organism: Mus musculus
Source: Enrichr library RNAseq Automatic GEO Signatures Mouse
Set type: genes differentially expressed between conditions of a GEO RNA-seq study

Up-regulated or higher (250):
Plcb4, Tspan11, Tmc6, Adamts15, Abca1, Adamts1, Zdhhc15, Zbtb16, Tob2, Il1r2, Slc25a27, Fosl2, Kcnk1, Bnip3, Scara5, Gm10600, Cep85l, Mchr1, Fkbp5, Gnmt, Ankrd44, Bmal1, Slc19a2, Cnst, Pim3,
Slc13a4, Irs2, Liph, Akr1c14, Pgk1-rs7, Fam177a, Pip5k1b, Mapt, Brd1, Gabrb1, Kcnip3, Tsc22d3, Arl4d, Rgcc, Ston1, Klf15, Pwwp3b, Ifngr1, Gm15429, Xlr5a, Kcna2, Gm5859, Tent5b, Lims2, Tmtc1,
Stc2, Rasd1, Arhgef37, Krt87, Serpinb9b, Igfbp1, Fsd2, Kctd6, Mocs1, Gadd45g, Per1, Cebpd, Erlin1, Gm9726, Mertk, Cdkn1a, Il6ra, Sgk1, Pcnt, Plekhf1, Sfxn2, Rap1gap, Lox, Nedd4l, Sec14l4,
Ntsr2, Aldh6a1, Zfp36, Edn1, H2bc24, Fst, Matn2, F3, Ddit4, Apod, Atp1b1, Klf9, Foxp1, Il22ra2, Gabarapl1, Pxk, Atp7b, Med13l, Csrnp1, Nrk, Scel, Prkca, Carmil1, Ppl, Perp,
Sybu, Apoc1, Mettl21e, Slc19a3, Adamtsl2, Npc1, Saa3, Gm15280, Dtna, Rab3a, Phaf1, Ptpn13, Pid1, Nefm, Sult1a1, Otulinl, Sesn1, Lamc3, Pdk4, Map7, Nrip1, Nhsl3, N4bp2l1, Rorc, Mnmip1,
Irx1, Enpp2, Adamts14, Tango2, Jun, Cry1, Fam107a, Glul, Sesn2, Fbxo32, Errfi1, Kcnj15, Slc25a29, Igfbp3, Ppp1r2, Spidr, Mlxip, Cecr2, Adap2, Adamtsl4, Gpr157, Hspb1, Elovl5, Nampt, Cbs,
Igf2bp2, Crispld2, Slc4a8, Cpne7, Slc7a5, RP24-560O24.2, Tox2, Tecrl, Ahcy, Eva1c, Pappa, Galnt15, Nmb, Fmo2, Pak6, Kyat1, Dpep1, RP23-325D10.3, 2610028H24Rik, AA986860, Aldh1l1, Klf6, Tgfbr3, Spsb1, Mylip,
Gm13302, Dusp1, Gm3558, Sik1, Herpud1, Man2a1, Ivd, Hk2, Gm38317, Pdgfra, Ttpal, Ranbp9, Serpina3n, Arg2, Sgsm3, Gm4956, Ass1, Dhrs3, Xdh, Gpx3, Krt80, Pnpla2, Fas, Cdo1, Pla1a,
Inmt, Oas1e, Gm4202, Ndrg2, Dapk1, Pfkfb3, Baiap2, Shroom2, Bcar3, Trp53inp1, Abat, Slc43a2, Slc10a6, Gria3, Clca3a1, Aspg, Vmn1r-ps128, Klhl29, Nfkbia, Lpin2, Tfcp2l1, Selenbp1, Smoc2, Tinagl1, Kcnk5,
Mark3, Ssh2, Sema7a, Mmp8, Rasl10b, Ifitm1, Sphk1, Garre1, Gm13301, Zhx3, Lpin1, Zim1, Map3k6, Jade2, Sgms1, Slc43a3, Adam23, Acss3, Atp6v0a4, Hif3a, Fibin, Nox4, Pla2g12a, Adgrl4, Penk

Down-regulated or lower (250):
0610009L18Rik, 5730409E04Rik, 8030474K03Rik, Ablim3, Acot2, Acoxl, Adam12, Adamts7, Adh1, Adora2a, Adra1b, Ak1, Aldh3b3, Aldh9a1, Apln, Armcx6, Arsi, Art4, Arxes2, Aspa, Asz1, B3gnt5, B3gnt9, Bex2, Bloc1s5,
Bmp4, C1qtnf3, Capn6, Cpb1, Casq2, Cass4, Ccl21a, Ccl7, Ccn4, Cd200r3, Cd300lb, Cd40, Cd52, Cd79a, Cdca7, Cdh11, Cdh22, Chst2, Ckm, Clca3a2, Clec3b, Clec7a, Col27a1, Colec12, Cpa1,
Cpxm1, Crabp1, Crlf1, Csf1, Csrp3, Ctnnd2, Cx3cr1, Cxcl14, Cxcl15, Cxcr4, D430019H16Rik, D430041D05Rik, Ddc, Dhcr7, Dll4, Dnm1, Dut, Efna1, Egfem1, Enc1, Enpep, Esm1, Etfb, Fam111a, Fam174b,
Fat3, Fbln1, Fcrl2, Fndc5, Foxa2, Foxf2, Frem1, Frrs1l, Fzd1, Galns, Gata5, Gbp6, Gipc2, Gja5, Glb1l2, Gm10146, Gm11541, Gm12669, Gm13394, Gm14403, Gm43802, Gm4779, Gm8108, Gm8113, GM9747,
Gng8, Gpc2, Gpr34, Gxylt2, H2-Aa, H2bc23, Hck, Hdhd3, Hic1, Hilpda, Htra1, Ifi27l2a, Ifit1, Ifit3b, Igf1, Ighm, Igkc, Iglc1, Igsf10, Iigp1, Inhbb, Inpp4b, Irf8, Irx3, Irx3os,
Islr, Itgax, Itgb6, Kank4, Kbtbd13, Lgals3bp, Lhfpl2, Lmo2, Lrrc15, Lrrc17, Lrrc4b, Lrrn3, Lum, Matn4, Mcm2, Mcm5, Meox1, Meox2, Mex3a, Mex3b, Mr1, Ms4a1, Ms4a7, Mybpc3, Mycn,
Myh6, Myl4, Myl7, Nell1, Neurl3, Nhs, Notum, Ear2, Nrros, Nsdhl, Oaf, Obscn, Olfml3, Olr1, Opcml, Pcolce, Pdgfa, Pdlim3, Pgm5, Phex, Plac8, Plekha6, Plin2, Plxdc2, Podxl2,
Ppp1r3c, Prdm1, Prdm8, Prkag3, Prr5l, Prss35, Psat1, Ptch1, Ptch2, Ptger4, Ptges, Ptpn5, Pycard, Pygm, Rap2a, Rbp1, Rbpjl, Rcn3, Rcor2, Rex1bd, Robo2, Rspo2, Rxfp1, Ryr3, Shh,
Shisa2, Shisa3, Siglecf, Slc1a2, Slc26a7, Slc27a6, Slc38a5, Slco4c1, Slitrk6, Smyd1, Snai1, Sox4, Sphkap, Spib, Srl, Ssc5d, Sstr2, St6galnac6, St8sia2, St8sia4, Stbd1, Syt15, Syt6, Tbx20, Tdrd5,
Tex15, Tmed3, Tmem132c, Tmem233, Tmem86a, Tmsb10, Tmtc4, Tnfsf10, Tnnc1, Tnni1, Tnni3, Trdn, Tril, Ttn, Uggt2, Unc5c, Vcam1, Vcan, Vsnl1, Wdr86, Wif1, Wnt2, Wnt5a, Wnt7a, Zfp41

Set: P1 Ryksl Sl Lungs GSE131946 1
Study: GSE131946
